Organism: Homo sapiens
Source: Enrichr library LINCS L1000 Chem Pert
Set type: genes differentially expressed after treatment with a drug or compound
Resource: https://clue.io/

Up-regulated or higher (49):
- ADAMTS2 (ADAM metallopeptidase with thrombospondin type 1 motif 2)
- ANK1 (ankyrin 1)
- AP1S1 (adaptor related protein complex 1 subunit sigma 1)
- ARHGAP33 (Rho GTPase activating protein 33)
- ATP6V0A1 (ATPase H+ transporting V0 subunit a1)
- AURKA (aurora kinase A)
- C2CD5 (C2 calcium dependent domain containing 5)
- CALU (calumenin)
- CBLL1 (Cbl proto-oncogene like 1)
- CCR1 (C-C motif chemokine receptor 1)
- CDHR1 (cadherin related family member 1)
- CEP76 (centrosomal protein 76)
- CETN1 (centrin 1)
- COCH (cochlin)
- COL14A1 (collagen type XIV alpha 1 chain)
- CREB1 (cAMP responsive element binding protein 1)
- DCAF8 (DDB1 and CUL4 associated factor 8)
- EDAR (ectodysplasin A receptor)
- ERLIN1 (ER lipid raft associated 1)
- FGA (fibrinogen alpha chain)
- GARRE1 (granule associated Rac and RHOG effector 1)
- GJB3 (gap junction protein beta 3)
- GRID2 (glutamate ionotropic receptor delta type subunit 2)
- HBB (hemoglobin subunit beta)
- HES1 (hes family bHLH transcription factor 1)
- HS2ST1 (heparan sulfate 2-O-sulfotransferase 1)
- ILF2 (interleukin enhancer binding factor 2)
- KAT8 (lysine acetyltransferase 8)
- LAMB4 (laminin subunit beta 4)
- LIN7A (lin-7 cell polarity scaffold A)
- MEST (mesoderm specific transcript)
- MISP (mitotic spindle positioning)
- MTMR8 (myotubularin related protein 8)
- NPM1 (nucleophosmin 1)
- OGT (O-linked N-acetylglucosamine (GlcNAc) transferase)
- OPRM1 (opioid receptor mu 1)
- OSGIN1 (oxidative stress induced growth inhibitor 1)
- PCK2 (phosphoenolpyruvate carboxykinase 2, mitochondrial)
- PLPBP (pyridoxal phosphate binding protein)
- PPP6R1 (protein phosphatase 6 regulatory subunit 1)
- RREB1 (ras responsive element binding protein 1)
- SLC26A1 (solute carrier family 26 member 1)
- TMT1A (thiol methyltransferase 1A)
- TNFRSF4 (TNF receptor superfamily member 4)
- VCAM1 (vascular cell adhesion molecule 1)
- ZNF783 (zinc finger protein 783)
- ZNF79 (zinc finger protein 79)
- ZNHIT2 (zinc finger HIT-type containing 2)
- ZNHIT6 (zinc finger HIT-type containing 6)

Down-regulated or lower (36):
- WSB2 (WD repeat and SOCS box containing 2)
- ENDOU (endonuclease, poly(U) specific)
- HAUS7 (HAUS augmin like complex subunit 7)
- ARHGDIA (Rho GDP dissociation inhibitor alpha)
- CREB3L1 (cAMP responsive element binding protein 3 like 1)
- CAPG (capping actin protein, gelsolin like)
- ECEL1 (endothelin converting enzyme like 1)
- PATZ1 (POZ/BTB and AT hook containing zinc finger 1)
- AASS (aminoadipate-semialdehyde synthase)
- KLHL20 (kelch like family member 20)
- HTR3A (5-hydroxytryptamine receptor 3A)
- FN1 (fibronectin 1)
- PGRMC1 (progesterone receptor membrane component 1)
- PIN1 (peptidylprolyl cis/trans isomerase, NIMA-interacting 1)
- ATG9A (autophagy related 9A)
- ST3GAL6 (ST3 beta-galactoside alpha-2,3-sialyltransferase 6)
- LONRF3 (LON peptidase N-terminal domain and ring finger 3)
- NUDT21 (nudix hydrolase 21)
- RARB (retinoic acid receptor beta)
- VPS26C (VPS26 endosomal protein sorting factor C)
- WNT7A (Wnt family member 7A)
- ITGA10 (integrin subunit alpha 10)
- ITGB3 (integrin subunit beta 3)
- AMZ2 (archaelysin family metallopeptidase 2)
- CDK10 (cyclin dependent kinase 10)
- DTNB (dystrobrevin beta)
- TOP2A (DNA topoisomerase II alpha)
- ITGB3BP (integrin subunit beta 3 binding protein)
- CAPNS1 (calpain small subunit 1)
- CDK6 (cyclin dependent kinase 6)
- PNLIPRP2 (pancreatic lipase related protein 2 (gene/pseudogene))
- MROH9 (maestro heat like repeat family member 9)
- CDC16 (cell division cycle 16)
- PMP22 (peripheral myelin protein 22)
- ITGA2B (integrin subunit alpha 2b)
- FKBP4 (FKBP prolyl isomerase 4)

Gene set: CPC007 A549 6H-BRD-K22546959-10.0
